Ouabain (Octahydrate)_NCI-H1792
Homo sapiens, Harmonizome dataset Tahoe Therapeutics Tahoe 100M Perturbation Atlas

Ouabain (Octahydrate) perturbation in NCI-H1792 cell line (Tahoe Therapeutics)

Set type: drug perturbation
Association: gene-drug perturbation associations by differential expression of gene following drug perturbation
Measurement: gene expression by RNA-seq

Increased expression (100):
- TFPI2 (tissue factor pathway inhibitor 2)
- SIPA1L1 (signal induced proliferation associated 1 like 1)
- STC1 (stanniocalcin 1)
- CD44 (CD44 molecule (IN blood group))
- NRG1 (neuregulin 1)
- SRGAP1 (SLIT-ROBO Rho GTPase activating protein 1)
- PTGS2 (prostaglandin-endoperoxide synthase 2)
- CD55 (CD55 molecule (Cromer blood group))
- MTSS1 (MTSS I-BAR domain containing 1)
- IGFBP3 (insulin like growth factor binding protein 3)
- PID1 (phosphotyrosine interaction domain containing 1)
- CXCL8 (C-X-C motif chemokine ligand 8)
- HSPA5 (heat shock protein family A (Hsp70) member 5)
- TM4SF1 (transmembrane 4 L six family member 1)
- AKAP13 (A-kinase anchoring protein 13)
- IL1B (interleukin 1 beta)
- SLC5A3 (solute carrier family 5 member 3)
- HIVEP2 (HIVEP zinc finger 2)
- ARHGAP5 (Rho GTPase activating protein 5)
- DNER (delta/notch like EGF repeat containing)
- PALM2AKAP2 (PALM2 and AKAP2 fusion)
- VRK2 (VRK serine/threonine kinase 2)
- NFATC2 (nuclear factor of activated T cells 2)
- EREG (epiregulin)
- DAAM1 (dishevelled associated activator of morphogenesis 1)
- FRMD4A (FERM domain containing 4A)
- ZC3H12C (zinc finger CCCH-type containing 12C)
- BASP1 (brain abundant membrane attached signal protein 1)
- MAP3K5 (mitogen-activated protein kinase kinase kinase 5)
- RND3 (Rho family GTPase 3)
- FAM20C (FAM20C golgi associated secretory pathway kinase)
- PTPN12 (protein tyrosine phosphatase non-receptor type 12)
- EIF1 (eukaryotic translation initiation factor 1)
- GLCCI1 (glucocorticoid induced 1)
- KYNU (kynureninase)
- VIM (vimentin)
- ATP2B1 (ATPase plasma membrane Ca2+ transporting 1)
- CSGALNACT1 (chondroitin sulfate N-acetylgalactosaminyltransferase 1)
- ANKRD28 (ankyrin repeat domain 28)
- CYP1B1 (cytochrome P450 family 1 subfamily B member 1)
- NUMB (NUMB endocytic adaptor protein)
- MAPK8 (mitogen-activated protein kinase 8)
- CACNA2D3 (calcium voltage-gated channel auxiliary subunit alpha2delta 3)
- SEC31A (SEC31 homolog A, COPII component)
- ABTB2 (ankyrin repeat and BTB domain containing 2)
- FDPS (farnesyl diphosphate synthase)
- ANTXR2 (ANTXR cell adhesion molecule 2)
- NPM1 (nucleophosmin 1)
- ANXA10 (annexin A10)
- DNAJC1 (DnaJ heat shock protein family (Hsp40) member C1)
- BMAL2 (basic helix-loop-helix ARNT like 2)
- CYP51A1 (cytochrome P450 family 51 subfamily A member 1)
- MKLN1 (muskelin 1)
- FAM107B (family with sequence similarity 107 member B)
- NR3C1 (nuclear receptor subfamily 3 group C member 1)
- CALU (calumenin)
- SNX9 (sorting nexin 9)
- PCNX4 (pecanex 4)
- ZBTB38 (zinc finger and BTB domain containing 38)
- PRRX1 (paired related homeobox 1)
- CEMIP (cell migration inducing hyaluronidase 1)
- CSNK1G1 (casein kinase 1 gamma 1)
- RAB1A (RAB1A, member RAS oncogene family)
- GAREM1 (GRB2 associated regulator of MAPK1 subtype 1)
- MMAB (metabolism of cobalamin associated B)
- AADAC (arylacetamide deacetylase)
- PCNX1 (pecanex 1)
- HAS2 (hyaluronan synthase 2)
- CNOT2 (CCR4-NOT transcription complex subunit 2)
- CCNY (cyclin Y)
- CP (ceruloplasmin)
- BTG1 (BTG anti-proliferation factor 1)
- DENND4A (DENN domain containing 4A)
- GATA6 (GATA binding protein 6)
- TIMP3 (TIMP metallopeptidase inhibitor 3)
- LOX (lysyl oxidase)
- HSP90AA1 (heat shock protein 90 alpha family class A member 1)
- NAV3 (neuron navigator 3)
- SOD2 (superoxide dismutase 2)
- TNS3 (tensin 3)
- TIMP1 (TIMP metallopeptidase inhibitor 1)
- COL12A1 (collagen type XII alpha 1 chain)
- HPCAL1 (hippocalcin like 1)
- DIAPH1 (diaphanous related formin 1)
- ASXL1 (ASXL transcriptional regulator 1)
- TTC28 (tetratricopeptide repeat domain 28)
- BZW1 (basic leucine zipper and W2 domains 1)
- PNPLA8 (patatin like domain 8, phospholipase A2)
- MSRB3 (methionine sulfoxide reductase B3)
- HSPA8 (heat shock protein family A (Hsp70) member 8)
- PAPOLA (poly(A) polymerase alpha)
- LRRC8D (leucine rich repeat containing 8 VRAC subunit D)
- DCN (decorin)
- TPT1 (tumor protein, translationally-controlled 1)
- ARFGAP3 (ARF GTPase activating protein 3)
- RAB2A (RAB2A, member RAS oncogene family)
- GNB1 (G protein subunit beta 1)
- RNF19B (ring finger protein 19B)
- TMED3 (transmembrane p24 trafficking protein 3)
- SERPINE2 (serpin family E member 2)

Decreased expression (100):
- PDE4D (phosphodiesterase 4D)
- GPC6 (glypican 6)
- RAD51B (RAD51 paralog B)
- IMMP2L (inner mitochondrial membrane peptidase subunit 2)
- PRELID2 (PRELI domain containing 2)
- PCBP2 (poly(rC) binding protein 2)
- GPRC5A (G protein-coupled receptor class C group 5 member A)
- KDM2A (lysine demethylase 2A)
- ITPR1 (inositol 1,4,5-trisphosphate receptor type 1)
- SERPINE1 (serpin family E member 1)
- LRMDA (leucine rich melanocyte differentiation associated)
- FN1 (fibronectin 1)
- UBR5 (ubiquitin protein ligase E3 component n-recognin 5)
- GAPDH (glyceraldehyde-3-phosphate dehydrogenase)
- HSP90B1 (heat shock protein 90 beta family member 1)
- PSD3 (pleckstrin and Sec7 domain containing 3)
- FTL (ferritin light chain)
- PARP8 (poly(ADP-ribose) polymerase family member 8)
- DST (dystonin)
- MAP1B (microtubule associated protein 1B)
- KMT2C (lysine methyltransferase 2C)
- USP34 (ubiquitin specific peptidase 34)
- NDRG1 (N-myc downstream regulated 1)
- SLC6A6 (solute carrier family 6 member 6)
- TANC2 (tetratricopeptide repeat, ankyrin repeat and coiled-coil containing 2)
- MARCKS (myristoylated alanine rich protein kinase C substrate)
- UBA6 (ubiquitin like modifier activating enzyme 6)
- MAML2 (mastermind like transcriptional coactivator 2)
- KCNMA1 (potassium calcium-activated channel subfamily M alpha 1)
- RUNX1 (RUNX family transcription factor 1)
- TRIO (trio Rho guanine nucleotide exchange factor)
- DDIT3 (DNA damage inducible transcript 3)
- LRRFIP1 (LRR binding FLII interacting protein 1)
- SYT1 (synaptotagmin 1)
- SDK1 (sidekick cell adhesion molecule 1)
- BABAM2 (BRISC and BRCA1 A complex member 2)
- FAM13A (family with sequence similarity 13 member A)
- CA12 (carbonic anhydrase 12)
- SUMF1 (sulfatase modifying factor 1)
- EDIL3 (EGF like and discoidin domains 3)
- GBE1 (1,4-alpha-glucan branching enzyme 1)
- SPRED2 (sprouty related EVH1 domain containing 2)
- PIAS2 (protein inhibitor of activated STAT 2)
- TAS2R14 (taste 2 receptor member 14)
- ASPH (aspartate beta-hydroxylase)
- ETV6 (ETS variant transcription factor 6)
- MYOF (myoferlin)
- PAPPA (pappalysin 1)
- P4HB (prolyl 4-hydroxylase subunit beta)
- DYNC1H1 (dynein cytoplasmic 1 heavy chain 1)
- HMGA1 (high mobility group AT-hook 1)
- ABCA1 (ATP binding cassette subfamily A member 1)
- ZBTB20 (zinc finger and BTB domain containing 20)
- TMSB10 (thymosin beta 10)
- PRKCA (protein kinase C alpha)
- PHLDA1 (pleckstrin homology like domain family A member 1)
- ZNF292 (zinc finger protein 292)
- CHD1L (chromodomain helicase DNA binding protein 1 like)
- PTPRR (protein tyrosine phosphatase receptor type R)
- OGA (O-GlcNAcase)
- ELL2 (elongation factor for RNA polymerase II 2)
- TNNC1 (troponin C1, slow skeletal and cardiac type)
- PFKP (phosphofructokinase, platelet)
- TBC1D5 (TBC1 domain family member 5)
- STAT1 (signal transducer and activator of transcription 1)
- RPS19 (ribosomal protein S19)
- PHF21A (PHD finger protein 21A)
- TENT5A (terminal nucleotidyltransferase 5A)
- KTN1 (kinectin 1)
- KCTD16 (potassium channel tetramerization domain containing 16)
- RBMS3 (RNA binding motif single stranded interacting protein 3)
- TXNIP (thioredoxin interacting protein)
- EGR1 (early growth response 1)
- COL7A1 (collagen type VII alpha 1 chain)
- GLS2 (glutaminase 2)
- HDAC4 (histone deacetylase 4)
- KDM5B (lysine demethylase 5B)
- HMGA2 (high mobility group AT-hook 2)
- FTH1 (ferritin heavy chain 1)
- FBXL13 (F-box and leucine rich repeat protein 13)
- KLF7 (KLF transcription factor 7)
- FLNB (filamin B)
- PTPRM (protein tyrosine phosphatase receptor type M)
- EGFR (epidermal growth factor receptor)
- MSI2 (musashi RNA binding protein 2)
- PDK3 (pyruvate dehydrogenase kinase 3)
- SBF2 (SET binding factor 2)
- PRG2 (proteoglycan 2, pro eosinophil major basic protein)
- P4HA1 (prolyl 4-hydroxylase subunit alpha 1)
- MLLT3 (MLLT3 super elongation complex subunit)
- TRA2A (transformer 2 alpha homolog)
- EXOC6B (exocyst complex component 6B)
- RAB7A (RAB7A, member RAS oncogene family)
- FRYL (FRY like transcription coactivator)
- SYNJ2 (synaptojanin 2)
- HIVEP3 (HIVEP zinc finger 3)
- PABPC1 (poly(A) binding protein cytoplasmic 1)
- COXFA4L3 (cytochrome c oxidase associated subunit FA4L3)
- AKAP12 (A-kinase anchoring protein 12)
- NAMPT (nicotinamide phosphoribosyltransferase)
